Organism: Homo sapiens
Source: Harmonizome dataset Tahoe Therapeutics Tahoe 100M Perturbation Atlas
Set type: drug perturbation
Association: gene-drug perturbation associations by differential expression of gene following drug perturbation
Measurement: gene expression by RNA-seq

Increased expression (100):
GAPDH, FTH1, TGFBI, HYCC1, CXCL8, IL6, PHLDA1, FTL, CD44, FNDC3B, ELL2, POTEF, AKAP9, RND3, COL6A3, TOP2A, TRIO, HSP90B1, HLA-A, KMT2E, ITGA2, PDIA3, HNRNPC, FAM13A, HSP90AB1,
ATP13A3, HIP1, ENO1, VIM, ITGB1, SEPTIN7, ERRFI1, SMAD3, RNF24, ZNF395, CRIM1, NAV1, COPA, COL6A1, ASPH, PDIA6, JMJD1C, KYNU, ZSWIM6, UBC, FNIP1, SEPTIN9, B2M, ESYT2, VEGFA,
RAB1A, LOX, CCNI, POLR2A, NAMPT, SPAG9, SKIC3, CLTC, NPM1, SPARC, S100A10, COG6, P4HA1, NEDD4L, CCDC88A, SEC24D, HIPK2, TLN1, UGCG, ABL2, ITCH, GNB1, NIPBL, ZKSCAN1, FLNB,
ANXA5, GOLGA4, VEGFC, EIF4G2, MAP1B, ANXA2, ZC3HAV1, CDK6, ASAP1, HIF1A, EXT1, TPM3, UBA6, WASF2, SPATS2L, ZBTB20, TNIP1, ARID5B, YEATS2, ATP2B1, HUWE1, ARHGEF12, SMYD3, ANKIB1, USP34

Decreased expression (100):
- IGFBP3 (insulin like growth factor binding protein 3)
- F3 (coagulation factor III, tissue factor)
- PSD3 (pleckstrin and Sec7 domain containing 3)
- PRSS23 (serine protease 23)
- HSPA5 (heat shock protein family A (Hsp70) member 5)
- MT1X (metallothionein 1X)
- COL1A2 (collagen type I alpha 2 chain)
- TMSB10 (thymosin beta 10)
- COL7A1 (collagen type VII alpha 1 chain)
- TIMP3 (TIMP metallopeptidase inhibitor 3)
- ACTG1 (actin gamma 1)
- VCL (vinculin)
- CAV1 (caveolin 1)
- KCNMA1 (potassium calcium-activated channel subfamily M alpha 1)
- COL1A1 (collagen type I alpha 1 chain)
- RRBP1 (ribosome binding protein 1)
- CALD1 (caldesmon 1)
- IGFBP5 (insulin like growth factor binding protein 5)
- DST (dystonin)
- P4HA2 (prolyl 4-hydroxylase subunit alpha 2)
- KAZN (kazrin, periplakin interacting protein)
- TNNC1 (troponin C1, slow skeletal and cardiac type)
- PGK1 (phosphoglycerate kinase 1)
- THBS1 (thrombospondin 1)
- AHNAK (AHNAK nucleoprotein)
- CALR (calreticulin)
- CDH13 (cadherin 13)
- RBPMS (RNA binding protein, mRNA processing factor)
- TMEM158 (transmembrane protein 158)
- ST3GAL1 (ST3 beta-galactoside alpha-2,3-sialyltransferase 1)
- LRRFIP1 (LRR binding FLII interacting protein 1)
- FBN1 (fibrillin 1)
- KCNE4 (potassium voltage-gated channel subfamily E regulatory subunit 4)
- TLE4 (TLE family member 4, transcriptional corepressor)
- RAB7A (RAB7A, member RAS oncogene family)
- WNT5A (Wnt family member 5A)
- PCYT1A (phosphate cytidylyltransferase 1A, choline)
- HERPUD1 (homocysteine inducible ER protein with ubiquitin like domain 1)
- DENND5A (DENN domain containing 5A)
- DNAH11 (dynein axonemal heavy chain 11)
- FAM20C (FAM20C golgi associated secretory pathway kinase)
- INHBA (inhibin subunit beta A)
- PJA2 (praja ring finger ubiquitin ligase 2)
- RPS21 (ribosomal protein S21)
- SPOCD1 (SPOC domain containing 1)
- HILPDA (hypoxia inducible lipid droplet associated)
- COL6A2 (collagen type VI alpha 2 chain)
- DYNC1I2 (dynein cytoplasmic 1 intermediate chain 2)
- NABP1 (nucleic acid binding protein 1)
- CCM2 (CCM2 scaffold protein)
- RAD51B (RAD51 paralog B)
- LMNA (lamin A/C)
- HLA-C (major histocompatibility complex, class I, C)
- MCL1 (MCL1 apoptosis regulator, BCL2 family member)
- SGCB (sarcoglycan beta)
- RSRP1 (arginine and serine rich protein 1)
- IPO9 (importin 9)
- RORA (RAR related orphan receptor A)
- NALF1 (NALCN channel auxiliary factor 1)
- CUL1 (cullin 1)
- FN1 (fibronectin 1)
- PLEC (plectin)
- BRIP1 (BRCA1 interacting DNA helicase 1)
- EFHD2 (EF-hand domain family member D2)
- EGLN3 (egl-9 family hypoxia inducible factor 3)
- PLCB4 (phospholipase C beta 4)
- OAF (out at first homolog)
- DIAPH2 (diaphanous related formin 2)
- EIF2AK3 (eukaryotic translation initiation factor 2 alpha kinase 3)
- RBFOX1 (RNA binding fox-1 homolog 1)
- TMED9 (transmembrane p24 trafficking protein 9)
- NEK10 (NIMA related kinase 10)
- TOP1 (DNA topoisomerase I)
- PLXNA3 (plexin A3)
- NAV3 (neuron navigator 3)
- TTC17 (tetratricopeptide repeat domain 17)
- DLG5 (discs large MAGUK scaffold protein 5)
- UBE2E3 (ubiquitin conjugating enzyme E2 E3)
- FBXL7 (F-box and leucine rich repeat protein 7)
- DDX5 (DEAD-box helicase 5)
- PCNX2 (pecanex 2)
- GALNT18 (polypeptide N-acetylgalactosaminyltransferase 18)
- COL5A1 (collagen type V alpha 1 chain)
- TRAPPC9 (trafficking protein particle complex subunit 9)
- JAZF1 (JAZF zinc finger 1)
- KLF12 (KLF transcription factor 12)
- SH3RF3 (SH3 domain containing ring finger 3)
- CARS1 (cysteinyl-tRNA synthetase 1)
- TUT4 (terminal uridylyl transferase 4)
- MAF (MAF bZIP transcription factor)
- CD63 (CD63 molecule)
- HEATR5A (HEAT repeat containing 5A)
- TENM3 (teneurin transmembrane protein 3)
- MTHFD2L (methylenetetrahydrofolate dehydrogenase (NADP+ dependent) 2 like)
- ATM (ATM serine/threonine kinase)
- RBMS1 (RNA binding motif single stranded interacting protein 1)
- EBF1 (EBF transcription factor 1)
- FUS (FUS DNA/RNA binding protein)
- ZMYM2 (zinc finger MYM-type containing 2)
- WARS1 (tryptophanyl-tRNA synthetase 1)

Set: Acetohexamide_SW 1088
Acetohexamide perturbation in SW 1088 cell line (Tahoe Therapeutics)
